trifluoperazine-6984
Homo sapiens, Harmonizome dataset CMAP Signatures of Differentially Expressed Genes for Small Molecules

Set type: small molecule perturbation
Association: gene-small molecule associations by differential expression of gene following small molecule perturbation
Measurement: gene expression by microarray

Increased expression (99):
APOBEC2, ATF3, BIRC3, BMERB1, C14orf132, CA5B, CACNA1I, CAVIN1, CD44, CD79B, CEMIP, CEP162, CFAP44, CGA, CLDN1, CLIP1, CRY2, DDIT4, EFNA3, EGR1, ELOVL4, EMP1, F11R, FAM169A, FGD1,
FHL1, FOS, FSHB, FUT7, FZR1, GEM, GMEB1, HBS1L, HDLBP, HFE, HMGCS1, HMOX1, HPS1, HSPA6, IGHMBP2, IL4R, INSIG1, IQCE, IRS2, ISG20, JAG1, JUN, KCNS1, KLF7, KLHL24,
LMAN1, LOC390998, LYST, MAFF, MC1R, MGAT3, MMP3, MUC1, MYO1F, NEDD9, NOP16, NR6A1, NXPE3, OGFOD2, ORC5, PAPPA2, PAX9, PBXIP1, PHLDA1, PIP5K1C, PMAIP1, PPM1F, PPP3R1, PTPN11, PTPRE,
RAD51B, RAPGEFL1, RGS12, SAMD9, SLC7A1, SOS2, SPTAN1, SQSTM1, STK4, TECTA, TFPI2, TNFAIP1, TRIM2, UBOX5, UPK3B, USB1, WIPI1, WWP2, ZFP64, ZKSCAN3, ZNF16, ZNF419, ZNF74, ZZEF1

Decreased expression (99):
- FAM86C1P (family with sequence similarity 86 member C1, pseudogene)
- XAB2 (XPA binding protein 2)
- IFT140 (intraflagellar transport 140)
- ARHGAP10 (Rho GTPase activating protein 10)
- TAP1 (transporter 1, ATP binding cassette subfamily B member)
- CHMP6 (charged multivesicular body protein 6)
- LINC00339 (long independently transcribed non-coding RNA 339)
- ZNF142 (zinc finger protein 142)
- CLEC16A (C-type lectin domain containing 16A)
- SOX12 (SRY-box transcription factor 12)
- RIPPLY3 (ripply transcriptional repressor 3)
- ALKBH4 (alkB homolog 4, lysine demethylase)
- EPB41L5 (erythrocyte membrane protein band 4.1 like 5)
- ALOX12P2 (arachidonate 12-lipoxygenase pseudogene 2)
- VPS54 (VPS54 subunit of GARP complex)
- ZDHHC18 (zDHHC palmitoyltransferase 18)
- TRIM25 (tripartite motif containing 25)
- SCAMP5 (secretory carrier membrane protein 5)
- TKFC (triokinase and FMN cyclase)
- VPS33A (VPS33A core subunit of CORVET and HOPS complexes)
- FMO4 (flavin containing dimethylaniline monoxygenase 4)
- LRP3 (LDL receptor related protein 3)
- XPC (XPC complex subunit, DNA damage recognition and repair factor)
- ZNF408 (zinc finger protein 408)
- GDAP2 (ganglioside induced differentiation associated protein 2)
- PRKCD (protein kinase C delta)
- ABCA11P (ATP binding cassette subfamily A member 11, pseudogene)
- PHACTR4 (phosphatase and actin regulator 4)
- SPRYD7 (SPRY domain containing 7)
- CPPED1 (calcineurin like phosphoesterase domain containing 1)
- DIP2A (DIP2 acetate--CoA ligase A)
- MYO1D (myosin ID)
- ADCY6 (adenylate cyclase 6)
- GYS1 (glycogen synthase 1)
- STK25 (serine/threonine kinase 25)
- DNAL4 (dynein axonemal light chain 4)
- UTP20 (UTP20 small subunit processome component)
- GPR19 (G protein-coupled receptor 19)
- B3GNT2 (UDP-GlcNAc:betaGal beta-1,3-N-acetylglucosaminyltransferase 2)
- KRABD4 (KRAB domain containing 4)
- EPHA2 (EPH receptor A2)
- TRAF2 (TNF receptor associated factor 2)
- SH3BGR (SH3 domain binding glutamate rich protein)
- PCTP (phosphatidylcholine transfer protein)
- BBS7 (Bardet-Biedl syndrome 7)
- BBS1 (Bardet-Biedl syndrome 1)
- RECQL4 (RecQ like helicase 4)
- GHR (growth hormone receptor)
- AXIN1 (axin 1)
- AEN (apoptosis enhancing nuclease)
- CLSPN (claspin)
- RBM41 (RNA binding motif protein 41)
- CLN6 (CLN6 transmembrane ER protein)
- CASKIN2 (CASK interacting protein 2)
- ERO1A (endoplasmic reticulum oxidoreductase 1 alpha)
- EXTL2 (exostosin like glycosyltransferase 2)
- ZC3H3 (zinc finger CCCH-type containing 3)
- CCDC15 (coiled-coil domain containing 15)
- FOXJ2 (forkhead box J2)
- XYLT2 (xylosyltransferase 2)
- SH2B3 (SH2B adaptor protein 3)
- C5 (complement C5)
- KATNIP (katanin interacting protein)
- OTUD3 (OTU deubiquitinase 3)
- CLUHP3 (CLUH pseudogene 3)
- SLC46A3 (solute carrier family 46 member 3)
- LHPP (phospholysine phosphohistidine inorganic pyrophosphate phosphatase)
- LCP1 (lymphocyte cytosolic protein 1)
- TSPYL2 (TSPY like 2)
- TRMT2A (tRNA methyltransferase 2A)
- C6orf47 (chromosome 6 open reading frame 47)
- OPA3 (outer mitochondrial membrane lipid metabolism regulator OPA3)
- RNF25 (ring finger protein 25)
- TRAF5 (TNF receptor associated factor 5)
- FPGS (folylpolyglutamate synthase)
- ZNF813 (zinc finger protein 813)
- DNA2 (DNA replication helicase/nuclease 2)
- HAUS6 (HAUS augmin like complex subunit 6)
- PIGL (phosphatidylinositol glycan anchor biosynthesis class L)
- FANCC (FA complementation group C)
- WDR62 (WD repeat domain 62)
- GPRASP3 (G protein-coupled receptor associated sorting protein family member 3)
- GLB1L2 (galactosidase beta 1 like 2)
- CENPE (centromere protein E)
- CNP (2',3'-cyclic nucleotide 3' phosphodiesterase)
- AKIP1 (A-kinase interacting protein 1)
- CEP131 (centrosomal protein 131)
- ZFP30 (ZFP30 zinc finger protein)
- GLCE (glucuronic acid epimerase)
- BCL2L2 (BCL2 like 2)
- STIMATE (STIM activating enhancer)
- KAT2A (lysine acetyltransferase 2A)
- DEAF1 (DEAF1 transcription factor)
- LZTR1 (leucine zipper like post translational regulator 1)
- RHBDF2 (rhomboid 5 homolog 2)
- STAG3L4 (STAG3 cohesin complex component like 4 (pseudogene))
- CYP2J2 (cytochrome P450 family 2 subfamily J member 2)
- ARHGAP5 (Rho GTPase activating protein 5)
- MRNIP (MRN complex interacting protein)
